AE-65-KK96_1uM
Homo sapiens, Harmonizome dataset NIBR DRUG-seq U2OS MoA Box Gene Expression Profiles

Dose=1uM, 1-(1,3-Benzodioxol-5-ylcarbonyl)piperidine, AMPA Receptor Postiive Allosteric Modulators targeting GRIA1, GRIA2, GRIA3, GRIA4 (Novartis, 1370)

Link: https://pubchem.ncbi.nlm.nih.gov/compound/1370
Set type: drug perturbation
Association: gene-drug perturbation associations by differential expression of gene following drug perturbation
Measurement: gene expression by RNA-seq

Increased expression (9):
TRMT112, RHOG, RPS27, APRT, MEA1, GAPDH, KRT81, PPDPF, TMEM258

Decreased expression (2):
RP9, PARN
